Lymecycline
Homo sapiens, Enrichr library LINCS L1000 Chem Pert Consensus Sigs

Set type: genes differentially expressed after treatment with a drug or compound
Resource: https://maayanlab.cloud/sigcom-lincs/#/Download

Up-regulated or higher (247):
ABCB1, ABCC4, ABCG1, ABHD17A, ABHD6, ABLIM1, ADAM23, ADGRG2, AFP, AHSG, AKAP12, AKAP7, ALDH3A2, AMACR, ANKRD27, APOA2, APOB, AQP3, AR, ARHGEF3, ASAP1, ATP2B4, ATP8A1, ATXN1, BASP1,
CADM1, CANT1, CAPN3, CASP2, CD200, CD69, CD84, CDH2, CEP63, CHN2, CLIC5, CLU, COBL, COLEC11, COX15, CSRP2, CST7, CTSA, CXADR, CXCL1, DCT, DDHD2, DDOST, DHRS2, DLK1,
DMD, DNAJA3, DYNC1H1, EHBP1, ERC1, ERLIN1, ESF1, F2R, FABP1, FAM162A, FASTKD5, FBN2, FGF9, FGFR4, FGG, FJX1, FLG, FMO1, FN1, FZD10, GALNT12, GALNT2, GGH, GIMAP4, GK,
GNAI1, GPR161, GREB1, GRWD1, HELLS, HMG20B, HOPX, HOXB2, HS2ST1, HSDL2, HSPB8, IGFBP1, IGFBP2, IGFBP5, IL6R, IMPA2, ITGA6, ITGB1, ITM2A, ITPKB, KAZN, KHDRBS3, KLHL41, KLK11, KLK5,
KLK6, KLK7, KRT1, LEF1, LGALS3BP, LGR5, LPAR1, LRIG1, LRRC17, LRRC37A3, LY6E, MAF, MAGEB2, MAN2A1, MAOB, MFAP3L, MFSD12, MICAL3, MMP9, MRPS16, MSLN, MTUS1, MUC16, MYCN, NAA15,
NCALD, NCAM1, NCK2, NDN, NDP, NEFH, NFKB2, NMT2, NPTX1, NRCAM, NSMAF, NTS, OXR1, PCK1, PCOLCE2, PDGFC, PDLIM2, PDZK1, PDZRN3, PEG10, PFN2, PIK3CB, PIN1, PLCE1, PLIN3,
PMEL, POLG2, POLR2I, PPID, PPP1R15A, PRKAR2B, PRKCB, PRKCQ, PRUNE2, PSAT1, PSMD8, PSMG1, PTCH1, PUF60, QPCT, RAB27A, RAF1, RALBP1, RASA1, RBP1, RCN1, RDH11, REEP1, RELN, RNF125,
RPN2, RPS4Y1, RPS6KA3, SCGB1D2, SCGB2A1, SECISBP2L, SELL, SEMA4D, SEMA6A, SERPINE2, SFRP1, SHROOM2, SKP1, SLC16A6, SLC26A2, SLC44A4, SLC47A1, SMS, SNX10, SOSTDC1, SOX11, SOX17, SOX9, SPINK2, SRGAP2,
SRPX, ST6GAL1, ST6GALNAC2, STAR, STEAP1, STUB1, SYNE1, TATDN2, TBC1D31, TBC1D4, TBCB, TBL1X, TCTA, TEX2, TFF3, TGFBR3, TIMP2, TLE4, TM9SF3, TMCC1, TMEM147, TMSB15A, TNKS, TOMM34, TPM3,
TRIM37, TRMT2B, TSPAN5, TTC17, TYRP1, UBA2, UBQLN2, UGT2A3, UQCRFS1, URI1, UXS1, VIM, VPS28, WT1, YWHAB, ZNF264, ZNF274, ZNF302, ZNF544, ZNF551, ZNF573, ZNF586

Down-regulated or lower (246):
ABCC3, ACBD3, ACKR3, ADGRF5, AKR1C3, ALCAM, ANO1, ANXA10, ANXA3, AP1S1, APOC1, AREG, ARMCX1, ARMCX2, ASCL1, ASPN, ATP6V0D1, BCAS2, CA6, CALB1, CASP1, CASP10, CCL18, CCL2, CCN2,
CCN5, CCNB1, CD163, CD300A, CD86, CDC42, CDK5RAP3, CDKN1A, CEACAM6, CES1, CETN2, CFD, CHGB, CHRDL1, CIB1, CLIC3, COL10A1, COMP, CORO1C, COX7A1, CPA3, CPT1A, CTNND1, CTSE, CTSK,
CXCL8, CXCL9, CYBA, CYP1B1, DAP, DCUN1D1, DENND1A, DFFB, DIPK1A, DLGAP5, DLST, DMBT1, DPYD, DSE, DUOX2, DUSP8, EBNA1BP2, ECT2, EFHC1, EIF5A, ESD, ESRP1, F12, F13A1, F3,
FBP1, FCGR2A, FCGR2B, FPGS, GAB2, GADD45B, GALNT3, GCHFR, GLS, GLUL, GNA14, GPNMB, GPR153, GPRC5A, GPX2, GRAMD2B, GRB7, GREM1, GRIA1, GUCY1A1, HCK, HLA-DMB, HLA-DQA1, HNMT, HSD17B6,
HSPA6, ID1, IFI30, IFITM1, IFNGR2, IFT81, IL10RA, IL7R, INHBB, IQCK, IRF7, IRF8, ISG15, ISOC1, ITGAE, ITGBL1, JCHAIN, KCNJ16, KDELR3, KLHDC2, KRT7, KRT81, LGMN, LMNB1, LMO3,
LST1, LXN, LY86, LYZ, LZTFL1, MAFB, MAOA, MARCKS, MARCO, MCCC1, METRN, MFN1, MGP, MMP12, MMP7, MS4A6A, MT1E, MT2A, MUC4, MXRA5, MYH11, MYRF, NAMPT, NDUFB5, NEBL,
NKX2-1, NMD3, NOL3, NQO1, NTRK2, OASL, OLFML2B, PAK1, PAN2, PAWR, PCDH9, PER2, PFKM, PGGHG, PIK3IP1, PLEK2, PLIN2, PLK1, PLN, PLVAP, PLXNB2, PON3, POSTN, PPFIBP2, PRELP,
PRR7, PRSS3, PYCARD, RAB20, RAP1GAP2, REG1A, REG3A, RELB, RGS4, RGS5, RNASET2, SAMD9, SCAND1, SCGB1A1, SCO2, SCPEP1, SDC1, SELENBP1, SERPINB5, SERPINF1, SFRP4, SH3TC1, SIX3, SLC12A2, SLC25A15,
SLC25A24, SLC29A1, SLC2A5, SLC43A3, SLC5A6, SLCO4A1, SPATA2L, SPATS2L, SPINK1, SPRY2, STC1, STEAP3, STXBP1, SULF1, SUPV3L1, SUV39H1, TAGLN2, TCN1, TDG, TESK1, TFPI, TFRC, TGFBI, THBD, THBS1,
THBS2, TIMM9, TKT, TM4SF4, TMC5, TMEM176A, TMEM176B, TMEM243, TMT1A, TNFSF13, TRAF4, TREM1, TRIM22, TRNAU1AP, TXNDC9, TYMP, VAMP8, VSIG4, VTCN1, WASHC4, XDH
